Organism: Homo sapiens
Source: Enrichr library RummaGEO DrugPerturbations 2025
Set type: genes differentially expressed after treatment with a drug or compound
Resource: https://rummageo.com/

Up-regulated or higher (450):
TTF2 ABCC5 CCL4 CHURC1-FNTB EXOC8 SHFL MYO1A ITM2B CCR7 DUSP14 RABGGTA DRAM1 ALG2 UBASH3B TENT5A WRAP73 HLF FATE1 ARSD IPO13 NDUFAF6 PCNX2 TNFSF10 CSF1 TP53BP1
GBP5 ASTN2 IFNG PYHIN1 SAMD9L HSPA8 SIGLEC10 CHUK PARP14 ZC3H12C MICAL1 PLCXD2 TMEM154 SLFN5 ATXN3 NTPCR SAMHD1 KLLN BMP2K SEC14L3 ANXA4 LAMP3 ZNF561 NAPSA ZNF786
FAM90A15 MAGEB6 PLEKHG7 SNX8 ABCA7 TIGAR GAL3ST4 POGLUT1 DHX58 ABCA3 HSPG2 CXXC4 DDX60 CREM SCGB1D1 DNAJA1 SACS INKA2 DUSP18 BATF2 HSPA4L TMT1A SPATA18 CYP2J2 URB1
HIC1 FRMD8 PPM1D TRIM21 NANOS1 GRN ETV7 FDXR NTRK2 DEPP1 ITGAM IFIH1 INIP PANK3 DYNC1H1 USF1 NECTIN4 POLR1A TP53I3 TCAIM SCAF1 AFAP1L2 SPNS1 IPCEF1 CYP4F3
PLEKHG3 RNF213 ISG15 OASL NEU3 NUB1 PTGIR CASP10 THEMIS2 SNX19 OR2I1 LRIG3 HSPH1 ANKRA2 PREPL PLK2 NETO2 NOTCH1 CCDC92 PRKAB2 PLAAT4 F5 SERPINA1 TRANK1 MYRIP
MOV10 MYD88 SLC5A6 ZSWIM6 PLEKHF1 PMP22 TNFSF4 KLHDC7A CD38 ANKRD33B PHLDA1 HECTD3 MAN2B2 AARS2 FBXL18 TGM4 BLCAP CYB561A3 RTP1 GPC1 PPY MFSD1 DCAF8 GSN MUC2
TLCD1 C4A ISLR2 GBP4 GAK SOCS2 PNKD SLC60A1 TEP1 TTC8 RABIF IVL COLEC12 PSME2 ESPN SH3PXD2B WARS1 EMC10 LCE1B SESN2 FCRLA GAS6 DPH3 RNF19B LAP3
SMIM38 BPIFB4 NRK CDC42BPG KIAA1671 LCE1F IFIT3 FLCN MTA2 REXO2 DSE SLC49A4 CTSZ IFIT2 F2R RAP2B ZNF79 PSTPIP2 KPNA1 ACER2 GNPTAB PRNP EPSTI1 PRR20E SLC31A2
CDPF1 HELZ2 IFI35 CST4 NME1 YWHAB BACE2 KBTBD8 ECE1 CYP1B1 LCE1E NCEH1 CALD1 SLAMF8 NSF RBM47 ZNF395 C19orf12 SLC30A1 IFI44L CXCL10 RASGRF1 SLC6A6 EPHA4 C4B
FBXL6 KLHL30 SLC38A10 SGK1 TRIM35 PRKX SYPL2 BNIP5 TMEM131 GNS PLAAT2 FAM90A24 GNA14 HLA-DOB ANKRD22 CACNA1E MRGPRE NMI ARSA CHST6 JAK2 FARP2 SYTL2 PDE4B PLXNB3
DNAI3 ELF3 REV3L CD83 SIGLEC14 ADAM19 ABHD3 TNNC1 CD86 USP18 GBP1 EDA2R KCTD11 ENPP2 E2F7 STAT1 SYN1 TECPR2 SESN1 EPHA2 MICAL2 FBN1 EIF5 TXLNA FICD
UGT1A8 SOD2 SEC14L2 ARHGAP9 OAS3 MRPL41 TRAK2 PHLDA3 GSDME SIAE USP20 STAT2 NEMP1 TP53INP2 FZD8 TYK2 CMBL ATL1 FBXO22 OGDH PHYHIP ABCD1 BCL2L14 RIOX1 RRP12
PEX5L VANGL2 CDC42BPA RIPK1 ANTXR2 SMAD5 SCO2 MPC1 HIP1R SLC25A15 C1QL4 PRDM1 CROT NIBAN1 SATB1 ZNF28 APOL3 EMX1 LGALS3BP STRA6 INPP1 PCNA STOX2 DERA RALGAPB
ENC1 GCC2 FUCA1 ZFYVE26 CXCL8 KIAA1217 SERTAD1 ABITRAM CUL9 ANKRD52 TMEM168 PIDD1 TMEM127 HNRNPC HES2 XRN1 AEN APOL6 DHRS2 AIM2 PARP12 BLTP2 CCP110 SESN3 LIG4
ZNF697 CHST15 AGRN NIM1K ADRB2 NADSYN1 TMEM229B IRF1 TRIM22 STOM IRF9 TSPAN9 ISLR ZNF35 ZFTRAF1 ZNFX1 CCL3 RETSAT WFS1 GRHL3 MUC5AC BCL2L1 RRAD VWCE ATP6V0D1
LGALS9C TP53INP1 ARHGEF11 TM7SF2 OAS2 VCAN PRMT2 CSNK1G1 LIF KPLCE JAG1 DTX3L HSPA1A IFI6 TMEM185B IER3 CYP4F2 FLAD1 RTP4 IFIT5 ETNK1 WFDC2 SAMD9 RIGI KDM7A
RABL2B SACK1H ATP7A STING1 RRM2B LAMP1 TANK RAP2A IL13RA1 SOCS1 MOXD1 SLC35D1 MAST4 CYFIP2 GPRIN1 PLEKHA6 PLIN4 SLC35E4 FHL2 AP5M1 AXL ZNF81 KITLG HMCN2 HAPLN3
HPS5 FGL2 ARL4A SORCS2 DCP1B GPR55 UNC13A MDM2 MTOR CDC42BPB TRIM55 UBD GCNT1 PARP9 OSTM1 KIF5A MAP2K6 ID3 GLS2 LACC1 GCH1 EXOC1 KATNIP SCRIB AP1G2

Down-regulated or lower (774):
DTL, HS2ST1, PTP4A2, E2F8, MCM5, H2BC4, PDS5B, CDCA5, PITPNC1, DIPK1B, EDNRB, HYLS1, TNFRSF13C, DCAF6, FAM3C, BUB1B, TOP2A, POU2F1, ENTPD1, H1-2, CD79A, TMEM119, IL3RA, MSI2, HNRNPR,
MLLT10, UCP2, ST6GALNAC4, AIG1, AMPD3, BCL2, SGMS1, MRPL48, DOCK2, MELK, S1PR1, STAG2, FAM111A, MIMS1, NEDD4L, ARHGAP45, PPM1H, FRMD4A, KASH5, ARID1B, YARS2, TADA1, RNASEH2A, MGAT5, ZFP64,
CFH, CAMK4, CENPA, RASAL3, CCDC28B, TLR6, KLF12, B4GALT1, AURKB, A4GALT, QKI, PAFAH1B1, DST, GOLGA3, TPM4, ST6GAL1, SLC6A4, PLCL1, CALU, FBXO41, ARHGAP24, SMC5, PLCB1, HLTF, HMBOX1,
DIP2B, LRCH1, MOB2, WNT5B, KIF18B, TK1, PDPK1, CDC20, SH2B2, ZNF33B, CS, PARVB, CHRM3, RASSF6, HNRNPA1, MMP16, PIK3R5, RNGTT, TXNDC5, HEY1, OR2V1, NEK6, PIMREG, WDFY4, ADAM8,
SPIB, HS6ST3, CDCA2, ZWINT, TNS1, MCM3, SH3KBP1, DTYMK, SSBP2, CDK6, KIF22, CDK1, CCNB2, LTB, TRAF3, RPS21, H1-3, USP34, ARHGAP6, UHRF1, SCMH1, DUSP2, MIDEAS, TRABD, DBF4,
POU2AF1, SUN2, MIS18BP1, EPS15, NCAPH, SLC4A7, RAD54L, ZHX1, ANP32E, CSK, BLK, CLIC4, STK32C, JMJD1C, RPUSD4, SHROOM3, PRKG1, SIPA1, ARID5A, ABCC1, ROBO1, DHX15, CENPF, ETV5, HDGFL1,
KIF11, YIPF2, KIF4A, ILRUN, SNX29, ARID5B, LMNB1, PRIM1, TSC22D3, TMPO, MACROD2, HMGB1, CENPI, UNC13D, RACGAP1, FAM117B, CIP2A, KIF15, KIAA0319L, PLEKHA2, TMEM131L, LRRC4C, PTK7, NFATC4, ESPL1,
TUBB, INPP5A, CLMN, FAM13A, SND1, NLRP4, RAPGEF1, ATXN1, FMNL3, TIPE1, TCF19, PRKCB, INAVA, SCLT1, RNASE12, KIF14, ATP2C1, KCNH8, MYO1E, EEF1AKMT2, KIF2C, NECTIN1, ATF5, CEP192, CEP20,
PM20D1, FYCO1, TENM3, ERCC6L, ZNF318, SGO2, GATAD2B, ESCO2, EPHB1, SYNPO, GTF2I, FBN2, MYO9B, GMDS, CDCA8, SPC24, MAP3K20, RFTN1, LGR4, UBE2C, EHD4, PHTF2, IKZF3, RAB37, HNRNPD,
PTPN7, MAZ, NF1, NUSAP1, TRIO, ITPRIPL1, KCNIP2, KYAT3, ITGAL, TGFB1I1, SCD, STK24, GALNT2, EVI2B, RBM26, CDK2, KCNAB2, F13A1, RAI1, RIMKLA, ROBO2, CAMK2D, DENND11, RIMBP2, INCENP,
PIP4K2A, HMGB2, PTPRCAP, NRCAM, PPFIBP2, FCHSD2, ERP44, TJP2, ST3GAL2, LY75-CD302, LRRK1, UBE2E1, GPR153, TBL1XR1, MCUB, SMAD4, CPXM2, PRR11, SORL1, DEPDC1B, HASPIN, GGA1, LARP4B, KPNA2, CEP55,
NCKAP1L, H2AC11, SH2D3C, MYBL2, ELL, ASF1B, SRPK2, DNA2, PAN3, ARHGAP15, TRIT1, CCNB1, ZNF296, UBE2J1, CD276, CAPZB, DAZAP1, CENPL, TNIK, TRAIP, PYCR1, MTHFD1L, RORA, GLG1, PLEKHH3,
H3C7, RAB33B, ZNF775, SH2B3, PAICS, RUNX3, TUT7, BRCA1, RASA2, HNRNPH3, TLN2, FNBP1, ZBTB38, PRKCSH, CD82, TFAP4, LONP1, MCM4, CNOT1, VPS13A, CD69, CCNA2, PPP1R26, SRSF7, ACTG1,
ELAVL2, IRF4, ARHGAP9, UBE2T, BCAT2, NDUFAB1, LPGAT1, ZCCHC7, MGLL, CCDC18, NDC80, ITGB5, TBC1D5, TFRC, DENND1A, POU2F3, KLHL23, INTS7, RNF144A, EPHA3, CHRNB1, SCAPER, RERE, NCAPD2, NOL4,
MAGED1, INPP4B, ZBED6, AK2, ANXA6, CADPS2, SPAG5, RAVER1, H2BC18, H3C13, CDKN3, TPST1, RNASET2, PDE4D, NFKBIE, HMMR, RASA3, SNX25, TICRR, KCNMB3, CCNF, HECW2, TUT4, UBE2H, PDXDC1,
DPYD, ITPR2, PELI2, KAT6B, ECPAS, PRC1, RBFOX1, IRAG2, ZNF407, LMO3, EIF2D, ARHGAP11A, LPCAT1, LARP1B, SERINC2, PLCXD1, GPSM2, SGO1, TIMELESS, TLK1, BUB1, FOXM1, CUX1, COMMD7, H2BC11,
NCKAP5, FBXO5, MYC, CDC42SE1, CREB3L2, LRP12, USP3, FSTL5, FAM111B, MOB3A, EDIL3, FANCI, KNL1, FSCN1, ALDH1L1, ARHGEF7, PSRC1, AUTS2, ZMIZ1, KCNJ3, PTPRS, PTMA, DCAF7, SULF1, EXOC4,
CCND1, NUP88, PREX1, CD22, EML4, SAMD12, MLPH, ABCB7, H2AX, ZNF609, H2BC14, PARP1, NFKB1, PGM1, MAD2L1, PCLAF, TNFRSF8, CKAP2L, E2F1, DHDDS, CENPE, DDHD2, H2BC12, NME2, ZNF710,
FANCG, RAD23B, NT5C, MRPS27, SLCO5A1, ACACA, MEF2C, TMCC3, SEC24A, LRRC49, XPO1, EEIG2, CDK5RAP2, MKI67, TXNDC11, EIF2AK3, TACC3, TOPBP1, H2BC15, MX2, NEK2, MZB1, INTS2, MIOS, ZBTB1,
IKZF2, H1-5, DLGAP5, PHGDH, H2AC21, H4C15, RAPGEF2, ALDH2, PXMP2, RBMX, MTHFD1, RAD51B, RNF145, TESK2, RRM2, CDT1, SYNJ2, MCM7, ZNRF1, GRK3, CD27, SKIL, CD55, KTI12, GRAP2,
POLE, PLXND1, MPST, TAF4B, SHCBP1, VRK1, VDAC2, GPER1, PLK4, MFHAS1, H1-4, TLR10, LYN, GGH, VDR, PBX3, STMN1, EBF1, RABEP1, MS4A1, UBALD2, TNFSF12, LIMD1, ZNF22, CYTH1,
DNAJC13, NMT2, UTP18, CLASP1, DAPK1, VASH2, STIM1, ATP8A1, SLC44A2, GOLGA8G, RNF138, ZFAT, CDC7, UVRAG, INSR, UBE2D2, RBM12B, TENM1, MTMR4, ITGA4, H2AC4, CDCA3, THADA, FOCAD, TUBA1C,
DCAF16, SLC7A8, STK32B, CAMK1D, CREBZF, INSIG1, NBAS, P4HA1, GNG7, VWA8, KDM2B, SLC43A3, TPD52, CCNI2, ITPR1, NEIL3, GBE1, GHR, CCDC69, FCER2, PADI2, ZFAND3, NDC1, PIEZO2, PCDH1,
NRAS, COTL1, KIF18A, ADD3, G2E3, NCF1, CASP2, DOT1L, CRIP3, AICDA, B4GALT6, PCGF2, PBK, CLIP2, MYBPH, FERMT3, CENPM, KIFC1, MALRD1, AURKA, LRRTM4, DYNC2I2, TPX2, CDK13, PHF19,
MSR1, CENPH, ZBTB44, ETV4, ADAP1, LRRFIP1, NAA15, KL, SPOPL, VAV2, ANLN, KLF13, SLC25A37, BCL2L12, RSPRY1, HVCN1, SSH2, ARHGAP35, MAP4K1, CACNB4, H2AC14, SYNE2, JADE1, PDGFRB, RASGRP3,
TET3, CLSTN1, DIAPH3, SLC44A1, PPP2R5C, DNMBP, CELF2, PCIF1, SLAMF1, CD48, PPP1R16B, ARHGAP17, ARHGAP18, ETV6, REPIN1, SETD2, EPB41, SEMA6D, TP73, MBNL1, FBXO46, COL1A1, DAAM1, HJURP, UBR5,
CABLES1, SMARCC1, H2BC17, CHEK1, TEX10, GINS2, SH3PXD2A, PARD3, RBM3, TFEB, FIRRM, DEPDC1, POLD1, MKNK2, CDC25B, NFIX, SNRPB, CRELD1, KRTAP17-1, BTLA, RFFL, MYRF, ABRAXAS1, SUSD3, PMEPA1,
STIL, NFKBID, ARID2, PLK1, UNC13C, NCAPG2, TP63, PKN3, CKAP2, DENND3, BCR, H2BC9, ZBTB32, KSR1, PTP4A3, SKAP1, CHML, MELTF, TROAP, KLHL2, NSD2, THY1, DNMT1, SPTBN2, H2AC12,
KIF20A, GTSE1, RNF19A, TCF7L2, SLC7A7, TMEM38A, NBEA, JCHAIN, HADH, MBNL3, DGKI, RBM38, LRBA, TTK, TOP2B, ZGRF1, SEMA7A, USP7, MAP3K8, OLFML2A, SPAG4, ETS1, NCAPG, MLLT3, KCNQ5,
HP1BP3, ATP11C, USP13, NUP210, IQSEC1, NTS, ASPM, KCND2, LARGE1, GFOD1, TREML2, BICD1, NEBL, PIM2, CERT1, DIAPH2, BCHE, LRMDA, DOCK8, MAP3K5, TNFRSF13B, TAF1D, BIRC5, TRAPPC9, SKA1,
POLK, GRK2, SIPA1L1, GINS1, ANKRD27, GAS2L3, PRKCA, KIF23, ECT2, AFF1, NUF2, H2BC13, PHACTR1, H2BC3, TUBA1B, NRM, BARD1, SMDT1, RHOQ, RCSD1, PALS2, RARA, PLOD2, MRPS34

Set: GSE135030 3 V 7 FLUDARABINE HUMAN
Study: GSE135030
